CPC006 LOVO 6H-BRD-K73261812-10.0
Homo sapiens, Enrichr library LINCS L1000 Chem Pert

Set type: genes differentially expressed after treatment with a drug or compound
Resource: https://clue.io/

Up-regulated or higher (108):
ACTG1, ADCY2, ADCYAP1, ADH5, ADRA2A, ADRA2B, ALDH2, ALDH6A1, ALDH7A1, ANP32A, AP2S1, AP3S2, ARHGAP25, ARID1A, ASMTL, ASRGL1, ATF4, BBIP1, BHLHE40, BMP3, C11ORF48, C2CD5, CACNG4, CALM1, CARMIL1,
CAT, CBLL1, CCDC22, CCL25, CDHR1, CENPS, CEP43, CEP76, CEP97, CLDN7, CRHR1, CRHR2, CRYGB, CRYGC, CTF1, CYP2W1, DAZAP2, DCAF10, DNPEP, DRD2, DTX2, DUSP10, DVL2, DYNC2LI1, ELAVL1,
EMC7, EPOR, EPS8L2, ERLIN1, FAM13B, FBXL12, FBXO9, FER, FNDC3A, FOSL1, GJB3, GNA11, GREM2, GRID2, GRM5, HAX1, HBB, HEMK1, HSD17B11, IFNW1, ITGB3, JUN, KAT8, KRT4, KRT5,
LAMB4, MIR9-1HG, MNAT1, NOS3, NPBWR2, NPRL2, NR2F6, NRF1, OGFRL1, OPRM1, OXA1L, PACSIN3, PHKB, PMP22, PMPCA, PNLIPRP2, PPARG, PPP2R5C, PRKAG2, PYGL, RARB, RBM15B, REX1BD, RREB1, RRP8,
SKP1, SLC26A1, ST3GAL6, TCERG1, TMEM97, TMT1A, TRIM13, UBQLN2

Down-regulated or lower (65):
- AHNAK (AHNAK nucleoprotein)
- AKAP9 (A-kinase anchoring protein 9)
- ANKRA2 (ankyrin repeat family A member 2)
- ANXA11 (annexin A11)
- ARF6 (ARF GTPase 6)
- ATP2A3 (ATPase sarcoplasmic/endoplasmic reticulum Ca2+ transporting 3)
- BACE2 (beta-secretase 2)
- BBS4 (Bardet-Biedl syndrome 4)
- BCAT1 (branched chain amino acid transaminase 1)
- C2CD2 (C2 calcium dependent domain containing 2)
- CADM4 (cell adhesion molecule 4)
- CCND2 (cyclin D2)
- CD320 (CD320 molecule)
- CD4 (CD4 molecule)
- CD80 (CD80 molecule)
- CDC16 (cell division cycle 16)
- CDK10 (cyclin dependent kinase 10)
- CDK13 (cyclin dependent kinase 13)
- CDK2 (cyclin dependent kinase 2)
- CENPC (centromere protein C)
- CEP290 (centrosomal protein 290)
- CHMP6 (charged multivesicular body protein 6)
- CLCNKB (chloride voltage-gated channel Kb)
- CREBL2 (cAMP responsive element binding protein like 2)
- CYLD (CYLD lysine 63 deubiquitinase)
- DICER1 (dicer 1, ribonuclease III)
- DNAJC1 (DnaJ heat shock protein family (Hsp40) member C1)
- DSN1 (DSN1 component of MIS12 kinetochore complex)
- ECEL1 (endothelin converting enzyme like 1)
- EGFL6 (EGF like domain multiple 6)
- EML3 (EMAP like 3)
- ERCC5 (ERCC excision repair 5, endonuclease)
- ETF1 (eukaryotic translation termination factor 1)
- FPGS (folylpolyglutamate synthase)
- GCLC (glutamate-cysteine ligase catalytic subunit)
- GFPT1 (glutamine--fructose-6-phosphate transaminase 1)
- HNRNPH2 (heterogeneous nuclear ribonucleoprotein H2)
- HNRNPL (heterogeneous nuclear ribonucleoprotein L)
- IDH2 (isocitrate dehydrogenase (NADP(+)) 2)
- IGFBP6 (insulin like growth factor binding protein 6)
- IL13RA1 (interleukin 13 receptor subunit alpha 1)
- IL17RC (interleukin 17 receptor C)
- IMPG1 (interphotoreceptor matrix proteoglycan 1)
- INO80B (INO80 complex subunit B)
- ITCH (itchy E3 ubiquitin protein ligase)
- KAT7 (lysine acetyltransferase 7)
- KCND3 (potassium voltage-gated channel subfamily D member 3)
- KHDRBS3 (KH RNA binding domain containing, signal transduction associated 3)
- KIT (KIT proto-oncogene, receptor tyrosine kinase)
- KLHL21 (kelch like family member 21)
- MYBL2 (MYB proto-oncogene like 2)
- NRXN2 (neurexin 2)
- OSBPL7 (oxysterol binding protein like 7)
- PDE4DIP (phosphodiesterase 4D interacting protein)
- PLPBP (pyridoxal phosphate binding protein)
- PMS2P5 (PMS1 homolog 2, mismatch repair system component pseudogene 5)
- PRY (PTPN13 like Y-linked)
- RETREG2 (reticulophagy regulator family member 2)
- SEC61A2 (SEC61 translocon subunit alpha 2)
- SNTB2 (syntrophin beta 2)
- TMEM131L (transmembrane 131 like)
- UBE3C (ubiquitin protein ligase E3C)
- VIPAS39 (VPS33B interacting protein, apical-basolateral polarity regulator, spe-39 homolog)
- WASF3 (WASP family member 3)
- ZSCAN2 (zinc finger and SCAN domain containing 2)
